Gene set: CPC017 MCF7 24H-kf 38789-10.0
Species: Homo sapiens
Database: Enrichr library LINCS L1000 Chem Pert
Set type: genes differentially expressed after treatment with a drug or compound
Resource: https://clue.io/

Up-regulated or higher (97):
- ACAA2 (acetyl-CoA acyltransferase 2)
- ACAD8 (acyl-CoA dehydrogenase family member 8)
- ACSBG1 (acyl-CoA synthetase bubblegum family member 1)
- ADAM17 (ADAM metallopeptidase domain 17)
- AKIRIN2-AS1
- AKR1A1 (aldo-keto reductase family 1 member A1)
- ALX3 (ALX homeobox 3)
- ANKRA2 (ankyrin repeat family A member 2)
- AQP7 (aquaporin 7)
- ARF6 (ARF GTPase 6)
- ARHGEF10 (Rho guanine nucleotide exchange factor 10)
- ASMTL (acetylserotonin O-methyltransferase like)
- ATP2A3 (ATPase sarcoplasmic/endoplasmic reticulum Ca2+ transporting 3)
- ATRAID (all-trans retinoic acid induced differentiation factor)
- ATXN10 (ataxin 10)
- B3GALT2 (beta-1,3-galactosyltransferase 2)
- BAHCC1 (BAH domain and coiled-coil containing 1)
- BCKDHB (branched chain keto acid dehydrogenase E1 subunit beta)
- BCLAF1 (BCL2 associated transcription factor 1)
- BCR (BCR activator of RhoGEF and GTPase)
- BHLHE40 (basic helix-loop-helix family member e40)
- BIRC3 (baculoviral IAP repeat containing 3)
- CARS2 (cysteinyl-tRNA synthetase 2, mitochondrial)
- CDC42EP4 (CDC42 effector protein 4)
- CDHR1 (cadherin related family member 1)
- CDX4 (caudal type homeobox 4)
- CEP76 (centrosomal protein 76)
- CFAP410 (cilia and flagella associated protein 410)
- CHPF2 (chondroitin polymerizing factor 2)
- CHRNA4 (cholinergic receptor nicotinic alpha 4 subunit)
- CLDN7 (claudin 7)
- COL4A3 (collagen type IV alpha 3 chain)
- COMMD8 (COMM domain containing 8)
- COPZ1 (coat protein complex I subunit zeta 1)
- CPD (carboxypeptidase D)
- CREB1 (cAMP responsive element binding protein 1)
- CREB3L1 (cAMP responsive element binding protein 3 like 1)
- CREBL2 (cAMP responsive element binding protein like 2)
- CTSB (cathepsin B)
- CUL9 (cullin 9)
- CYLD (CYLD lysine 63 deubiquitinase)
- DKFZP434A062 (uncharacterized LOC26102)
- DPT (dermatopontin)
- DSG2 (desmoglein 2)
- DTNA (dystrobrevin alpha)
- DTNB (dystrobrevin beta)
- ERLIN1 (ER lipid raft associated 1)
- EXOG (exo/endonuclease G)
- FAM149B1 (family with sequence similarity 149 member B1)
- FDFT1 (farnesyl-diphosphate farnesyltransferase 1)
- FGF5 (fibroblast growth factor 5)
- FMO3 (flavin containing dimethylaniline monoxygenase 3)
- GAPDH (glyceraldehyde-3-phosphate dehydrogenase)
- GLI2 (GLI family zinc finger 2)
- GNAS (GNAS complex locus)
- GPRASP3 (G protein-coupled receptor associated sorting protein family member 3)
- GTF3C2 (general transcription factor IIIC subunit 2)
- HAVCR1 (hepatitis A virus cellular receptor 1)
- HMOX1 (heme oxygenase 1)
- HOMER2 (homer scaffold protein 2)
- IL16 (interleukin 16)
- IMPG1 (interphotoreceptor matrix proteoglycan 1)
- JHY (junctional cadherin complex regulator)
- KCNF1 (potassium voltage-gated channel modifier subfamily F member 1)
- KCNK1 (potassium two pore domain channel subfamily K member 1)
- KNL1 (kinetochore scaffold 1)
- LAMB4 (laminin subunit beta 4)
- LINC00574 (long independently transcribed non-coding RNA 574)
- MAB21L2 (mab-21 like 2)
- MBNL1 (muscleblind like splicing regulator 1)
- MVB12B (multivesicular body subunit 12B)
- NRG1 (neuregulin 1)
- OGFOD1 (2-oxoglutarate and iron dependent oxygenase domain containing 1)
- OR2W1 (olfactory receptor family 2 subfamily W member 1)
- OTOF (otoferlin)
- PAH (phenylalanine hydroxylase)
- PDE4A (phosphodiesterase 4A)
- PIGB (phosphatidylinositol glycan anchor biosynthesis class B)
- PLEKHM1 (pleckstrin homology and RUN domain containing M1)
- PPARG (peroxisome proliferator activated receptor gamma)
- PPWD1 (peptidylprolyl isomerase domain and WD repeat containing 1)
- PROS1 (protein S)
- PRPF18 (pre-mRNA processing factor 18)
- PTK2B (protein tyrosine kinase 2 beta)
- RAC2 (Rac family small GTPase 2)
- RAD50 (RAD50 double strand break repair protein)
- SH3BP5 (SH3 domain binding protein 5)
- SLC26A1 (solute carrier family 26 member 1)
- SYK (spleen associated tyrosine kinase)
- SYNGR3 (synaptogyrin 3)
- TAF1A (TATA-box binding protein associated factor, RNA polymerase I subunit A)
- TAFAZZIN (tafazzin, phospholipid-lysophospholipid transacylase)
- TBC1D1 (TBC1 domain family member 1)
- TMEM106C (transmembrane protein 106C)
- TMT1A (thiol methyltransferase 1A)
- UBQLN2 (ubiquilin 2)
- XRCC4 (X-ray repair cross complementing 4)

Down-regulated or lower (101):
ABCD1 ACTB ADAMTS7 ALDH3B1 ALDOC AMD1 ANKRD2 ANXA3 AP3B1 ARHGAP35 ARIH2 ARL1 ASGR2 ASMT ATP2A3 BAIAP2 BCL6 BMP2K BMP8B BRCA2 C11orf71 CALCRL CALU CASKIN2 CASP10
CCDC59 CCDC92 CD3G CD4 CD6 CD7 CDK4 CELA2B CES3 CHD3 CLDN11 CLEC16A CLEC5A CLINT1 CNOT4 COL4A6 COPB2 CRISP3 CTNNA1 CYP1A1 DECR1 DHRS12 DHX9 DNAJA2 DSC2
DUSP3 DVL2 EEF1D EFCAB14 ERBB2 EXOSC1 FLJ42627 FOLH1 FZD9 GADD45A GAR1 GHITM GOLGA1 GPR161 GREM1 GTF2E2 H1-10 HARS1 LAGE3 LRRC41 LSR MNAT1 MYL9 NPY NRSN2
NRTN OPTN PGGHG PIP4K2B PMS2P1 PRCP PRPH QKI RAB31 RAI14 RALA RHOV SATB1 SYNE2 SYPL1 TAOK2 TM9SF3 TNIP1 TOPBP1 WASF3 WIPF2 WIPI1 ZNF783 ZNF79 ZNHIT2
ZNHIT6
